Set: Rat liver 11 months vs 24 months GSE11097 aging:200
Species: Rattus norvegicus
Database: Enrichr library Aging Perturbations from GEO
Study: GSE11097
Set type: genes differentially expressed between older and younger samples
Resource: http://www.ncbi.nlm.nih.gov/geo/

Up-regulated or higher (319):
A1bg, A1I3, Aadac, Abcg3l4, Acly, Acsl4, Acsm2, Actb, Actg1, Adh1c, Agtr1a, Akr1c1, Akr1c14, Alcam, Ambp, Angptl4, Apoa1, Apoa5, Apob, Apoc3, Arpc1b, Atf4, Azgp1, B2m, Btf3,
C1qa, C1r, C1s, C3, C4a, C4bpa, C4bpb, C5, C6, C8a, C8b, C9, Calm2, Casp12, Cavin3, Ccl5, Ccl6, Cct4, Cd53, Cd5l, Cd63, Cd74, Cdc50b, Cdh1, Cfb,
Cfi, Clec4f, Cltc, Commd6, Cp, Cpb2, Crot, Crp, Cst3, Ctbs, Ctsh, Ctsl, Ctss, Cyp2a1, Cyp2c12, Cyp2c7, Cyp4a8, Cyp51, Dbi, Ddhd1, Dnase2b, Dsc2, Dynll1, Echdc1, Eci2,
Eef1a1, Eef1b2, Eef2, Ehhadh, Eif3h, Eif3m, Eif4g2, Elob, Elovl6, Eno1, Ets2, F11r, Fabp1, Fabp5, Fads1, Fam120a, Fasn, Fbxo3, Fcer1g, Fdps, Fdx1, Fetub, Fga, Fgb, Fgg,
Fgl1, Fmo5, Fn1, Fuca1, G6pd, Gapdh, Gda, Gjb2, Glrx, Gpnmb, Grn, Gstk1, Gstp1, H2az1, HBA1, Hebp1, Hmgcs1, Hnrnpab, Hp, Hpx, Hrg, Hsd17b13, Hsd17b6, Hsp90b1, Hspa5,
Hspe1, Iah1, Idi1, Ifi27, Ifi27l2a, Ifitm1, Ifitm3, Insig1, Itga1, Itih3, Itih4, Kdelr2, Kng1, Kng2, Krt18, Krt8, Lbp, Lgals3, Lipa, Eef1a1l2, LOC100360491, LOC100360828, LOC100362049, LOC100362543, LOC100363606,
LOC100910973, LOC257642, LOC366772, LOC683399, Rps2-ps42, LOC690768, Arln, Lsr, Lyz2, Man1a1, Manf, Mbd2, Mgp, Msmo1, mt-Co1, mt-Co2, mt-Cytb, mt-Nd1, mt-Nd2, Mttp, Myl6, Naca, Nae1, Nme2, Npc2,
Npm1, Nsdhl, Nucleolin, Onecut1, Orm1, P2ry2, Nupr1, Pabpc1, Pcsk9, Plaat3, Plbd1, Plg, Plin3, Pnpla3, Pnrc1, Ppia, Ppib, Ppp2ca, Ppp2r5a, Prlr, Psap, Psma2, Psma3, Psma5, Psma6,
Psmb4, Psmb8, Psmb9, Psme2, Pzp2, Rab9a, Rabggtb, Rack1, Ran, Urah, Inhca, Serpinb9b, Rnaset2, Rnf14, Rpl10a, Rpl11, Rpl12, Rpl15, Rpl17, Rpl18, Rpl18a, Rpl22, Rpl22l1, Rpl23a, Rpl24,
Rpl26, Rpl27, Rpl27a, Rpl28, Rpl29, Rpl3, Rpl31, Rpl32, Rpl34, Rpl36a, Rpl37, Rpl4, Rpl5, Rpl6, Rpl7, Rpl7a, Rpl8, Rpl9, Rplp0, Rpp21, Rps10, Rps11, Rps12, Rps14, Rps15,
Rps15a, Rps17, Rps18, Rps19, Rps2, Rps20, Rps23, Rps24, Rps25, Rps27a, Rps3, Rps3a, Rps4x, Rps5, Rps6, Rps7, Rps8, Rps9, Rpsa, RT1-Bb, RT1-Da, Rtn4, Sall1, Sarnp, Sat1,
Sc5d, Scd, Sdc1, Sdcbp, Selenok, Serbp1, Serpina1, Serpina10, Serpina11, Serpina6, Serpinc1, Serpind1, Serping1, Slc17a3, Slc25a5, Slc27a2, Slc28a2, Slc34a2, Slfn3, Sod1, Spp2, Sptan1, Sqle, Srd5a1, Stat3,
Sub1, Sult1b1, Sult2a6, Tars1, Tent5a, Tf, Tmsb4x, Trim24, Tsku, Tuba1c, Ubb, Ubd, Ugt2b34, Vdac3, Vkorc1, Wfdc21, Wsb1, Zscan26, Znrf2

Down-regulated or lower (280):
Angptl3, Ndufa7, Adhfe1, Pah, Gstm7, Fahd1, Amy2a3, Aldh1l1, Smim14, Tst, Kynu, Slc13a4, Dcaf11, Xbp1, Sephs2, Sult1c3, Mgmt, Phyh, Hexim1, Dpys, HIST1H2BH, Gcdh, Pros1, Sult1e1, Rnase4,
Slc25a13, Ppdpf, Rdh7, Spink1, Atox1, Tmem150a, Cyp7a1, Clu, Asgr2, Khk, Itm2b, Mat1a, Atp5mc3, Gnmt, Acadm, Gdf1, Fech, Amacr, Rida, Mup5, Bhmt2, Rup2, Echs1, Ptms, Rassf3,
Upb1, Tmt1b, Larp4b, Ftcd, Tmem59, Mt2, Cmpk1, Aox1, Ndufb3, Rbp4, Ddt, Pgrmc1, Anks4b, Iscu, Hgd, Rcan1, Rgn, Grhpr, Hao2, Cyp2c13, Tdo2, Pygl, Lonp2, Acy3, Ahcy,
Slc22a8, Hsd17b11, Ndufa6, Shmt2, Pnp, Ang, Hacl1, Cyp2c23, Acaa2, Atp5f1e, Mpst, Bhmt, Srebf1, Cyp4f4, Aldh1a1, Sult1c2a, Hes6, Gstm2, Cyp1a2, Saa4, Msrb1, Cd302, Cox5b, Aldob, Ugt1a7c,
Cxcl12, Sdc2, Ugp2, Uqcr11, Entpd5, Pck1, Coq8a, Hibadh, Suclg2, Pxmp2, Slc27a5, Aqp8, Apon, Chchd2, Cat, Nipsnap1, Fah, Ndufs7, Ppp2r2a, Gbe1, Gstz1, Slc10a1, Decr2, Enpp2, Mgst2,
Tmem205, Chdh, Mlc1, Mt1a, Hsd11b1, Prodh1, SLCO1A2, Cpq, Cisd1, Slc19a2, Ttc36, Adtrp, Ugdh, Amy1, Aqp9, Sult1a1, Tsc22d1, Akr1c12, Akr1d1, Cd81, Kyat3, Bckdhb, Maob, Akr7a2, Gstt3,
Baat, Nadk2, Wfdc2, Stard13, Mup4l1, Retsat, Serpina3m, Dhrs7, Aldh4a1, Rbbp4, Lect2, G0s2, Bphl, Xdh, Ndrg2, Cops9, Apoc1, Slc38a4, Gch1, Cyp2d2, Abcc6, Dcxr, Hsd17b12, Mid1ip1, Otc,
Gamt, Gls2, Cyp4a3, Sec61b, Cyp2d1, Cdh17, Gcsh, Dhrs3, Qdpr, Coxfa4, Gstm1, Pebp1, Agt, Gsto1, Cyp2a2, Uqcr10, Fabp7, Sar1b, Hsd17b10, Uqcrb, Chchd10, Scp2, Slc26a1, Mpc1, Stac3,
Pgpep1, Mrpl43, Aldh3a2, Ndufs6, Cyp3a18, Gulo, Olr59, Alad, Dpt, Ccs, Hsd3b5, Hagh, Mbl2, Cyp4f1, Proc, Pon3, Gpt, Id2, Uqcrq, Cyp3a2, Slc22a18, Rnf125, Gsta5, Inmt, Insig2,
Slco1b2, Acsm1, Slc37a4, Sdha, Pbld1, Oat, Rpl41, Psmd11, Hao1, Fmo1, Slc22a30, Nucb2, Dhtkd1, Mgst3, Rab5if, Acox2, Sord, Dedd, Fbp1, Chpt1, Ndufa3, Hsd17b2, Cdo1, Cyp8b1, Ces1c,
Agmo, Hhex, Ca3, Haao, LOC680367, Afmid, Phyhd1, Cox8a, Uqcrc1, Ces1d, Rup2l1, Apoc2, Acox1, Hpd, Obp3, Ndufa2, Cyp2c11, Cyp2d3, Apoa2, Hamp, Lcat, Gstt1, Gpld1, Tmbim6, Akr1c3,
Cyp2b2, Cyp2b3, Aldh2, Acaa1b, Pomp
